CPC019 PC3 24H-geldanamycin-10.0
Homo sapiens, Enrichr library LINCS L1000 Chem Pert

Set type: genes differentially expressed after treatment with a drug or compound
Resource: https://clue.io/

Up-regulated or higher (25):
- NBR1 (NBR1 autophagy cargo receptor)
- ARSD (arylsulfatase D)
- HSP90B1 (heat shock protein 90 beta family member 1)
- EML3 (EMAP like 3)
- NREP (neuronal regeneration related protein)
- CENPC (centromere protein C)
- MTMR7 (myotubularin related protein 7)
- CYP51A1 (cytochrome P450 family 51 subfamily A member 1)
- ZNF586 (zinc finger protein 586)
- IGHM (immunoglobulin heavy constant mu)
- PKLR (pyruvate kinase L/R)
- MAP2K5 (mitogen-activated protein kinase kinase 5)
- DICER1 (dicer 1, ribonuclease III)
- GFOD1 (Gfo/Idh/MocA-like oxidoreductase domain containing 1)
- MELK (maternal embryonic leucine zipper kinase)
- DRICH1 (aspartate rich 1)
- MAP2K2 (mitogen-activated protein kinase kinase 2)
- HFE (homeostatic iron regulator)
- HSPH1 (heat shock protein family H (Hsp110) member 1)
- CASP6 (caspase 6)
- EID1 (EP300 interacting inhibitor of differentiation 1)
- MEIS3P1 (Meis homeobox 3 pseudogene 1)
- NCR3 (natural cytotoxicity triggering receptor 3)
- ZC3H7B (zinc finger CCCH-type containing 7B)
- FNBP1 (formin binding protein 1)

Down-regulated or lower (36):
HEBP1, ADCK2, GABRG2, RUVBL1, HNRNPH3, BTC, GUCY1B1, ATF1, ATP6V1D, HCN2, SH3BP5, TGFBR2, ADAMTS9, CARMIL1, APC2, CDKN2D, AXIN1, B4GALT7, AKT1, NR1H2, ZNF862, AKAP9, ESS2, ADGRE3, CD84,
CSF2RA, GRN, CLIC4, BCL6, FOLH1, KIAA0753, ZNF253, TRIB1, GP9, BICC1, CNOT4
